Organism: Homo sapiens
Source: Enrichr library LINCS L1000 Chem Pert
Set type: genes differentially expressed after treatment with a drug or compound
Resource: https://clue.io/

Up-regulated or higher (122):
- ABCA5 (ATP binding cassette subfamily A member 5)
- ACAA2 (acetyl-CoA acyltransferase 2)
- ACSF2 (acyl-CoA synthetase family member 2)
- ADCYAP1 (adenylate cyclase activating polypeptide 1)
- ADH5 (alcohol dehydrogenase 5 (class III), chi polypeptide)
- AGO2 (argonaute RISC catalytic component 2)
- AKR1C3 (aldo-keto reductase family 1 member C3)
- ALDH18A1 (aldehyde dehydrogenase 18 family member A1)
- ANP32A (acidic nuclear phosphoprotein 32 family member A)
- AOX1 (aldehyde oxidase 1)
- AP2S1 (adaptor related protein complex 2 subunit sigma 1)
- APOE (apolipoprotein E)
- AQP1 (aquaporin 1 (Colton blood group))
- ARHGAP28 (Rho GTPase activating protein 28)
- ARID5B (AT-rich interaction domain 5B)
- ASRGL1 (asparaginase and isoaspartyl peptidase 1)
- ATG9A (autophagy related 9A)
- ATP1A1 (ATPase Na+/K+ transporting subunit alpha 1)
- ATP2B1 (ATPase plasma membrane Ca2+ transporting 1)
- ATP2C1 (ATPase secretory pathway Ca2+ transporting 1)
- ATP5F1D (ATP synthase F1 subunit delta)
- ATXN10 (ataxin 10)
- BBX (BBX high mobility group box domain containing)
- BCKDK (branched chain keto acid dehydrogenase kinase)
- BCL10 (BCL10 immune signaling adaptor)
- BDH2 (3-hydroxybutyrate dehydrogenase 2)
- C5 (complement C5)
- CAPN10 (calpain 10)
- CASP10 (caspase 10)
- CAV2 (caveolin 2)
- CBX3 (chromobox 3)
- CCL25 (C-C motif chemokine ligand 25)
- CD8B (CD8 subunit beta)
- CDC45 (cell division cycle 45)
- CDH3 (cadherin 3)
- CDHR1 (cadherin related family member 1)
- CEP76 (centrosomal protein 76)
- CEP83 (centrosomal protein 83)
- CERS4 (ceramide synthase 4)
- CFH (complement factor H)
- CLCNKB (chloride voltage-gated channel Kb)
- CLDN7 (claudin 7)
- CNTN1 (contactin 1)
- COL1A1 (collagen type I alpha 1 chain)
- COPS8 (COP9 signalosome subunit 8)
- CORT (cortistatin)
- CPD (carboxypeptidase D)
- CXCL11 (C-X-C motif chemokine ligand 11)
- CYP2R1 (cytochrome P450 family 2 subfamily R member 1)
- DBH (dopamine beta-hydroxylase)
- DBP (D-box binding PAR bZIP transcription factor)
- DCAF11 (DDB1 and CUL4 associated factor 11)
- DDB1 (damage specific DNA binding protein 1)
- DICER1 (dicer 1, ribonuclease III)
- DNAJC9 (DnaJ heat shock protein family (Hsp40) member C9)
- DPM2 (dolichyl-phosphate mannosyltransferase subunit 2, regulatory)
- DSG2 (desmoglein 2)
- DYNLT1 (dynein light chain Tctex-type 1)
- EBF2 (EBF transcription factor 2)
- EHD1 (EH domain containing 1)
- EID1 (EP300 interacting inhibitor of differentiation 1)
- EIF2S2 (eukaryotic translation initiation factor 2 subunit beta)
- EMC7 (ER membrane protein complex subunit 7)
- EPOR (erythropoietin receptor)
- ERLIN1 (ER lipid raft associated 1)
- ESR1 (estrogen receptor 1)
- FOXI1 (forkhead box I1)
- FOXRED2 (FAD dependent oxidoreductase domain containing 2)
- GDI2 (GDP dissociation inhibitor 2)
- GTF2H2B (general transcription factor IIH subunit 2B (pseudogene))
- GYG1 (glycogenin 1)
- HSD17B11 (hydroxysteroid 17-beta dehydrogenase 11)
- IDUA (alpha-L-iduronidase)
- IFI44L (interferon induced protein 44 like)
- IGSF9B (immunoglobulin superfamily member 9B)
- ING1 (inhibitor of growth family member 1)
- INVS (inversin)
- JUN (Jun proto-oncogene, AP-1 transcription factor subunit)
- KAT8 (lysine acetyltransferase 8)
- KIF5C (kinesin family member 5C)
- LONP2 (lon peptidase 2, peroxisomal)
- LOXL2 (lysyl oxidase like 2)
- LOXL3 (lysyl oxidase like 3)
- MAGEB2 (MAGE family member B2)
- MAIP1 (matrix AAA peptidase interacting protein 1)
- MNAT1 (MNAT1 component of CDK activating kinase)
- MYG1 (MYG1 exonuclease)
- NFATC3 (nuclear factor of activated T cells 3)
- NOS3 (nitric oxide synthase 3)
- NOTCH1 (notch receptor 1)
- NUDT21 (nudix hydrolase 21)
- OR10J1 (olfactory receptor family 10 subfamily J member 1)
- OR2B2 (olfactory receptor family 2 subfamily B member 2)
- PAX4 (paired box 4)
- PGRMC1 (progesterone receptor membrane component 1)
- PHKB (phosphorylase kinase regulatory subunit beta)
- PLCE1 (phospholipase C epsilon 1)
- PLXDC1 (plexin domain containing 1)
- PPP1R14B (protein phosphatase 1 regulatory inhibitor subunit 14B)
- PRKAG2 (protein kinase AMP-activated non-catalytic subunit gamma 2)
- PRKX (protein kinase cAMP-dependent X-linked catalytic subunit)
- PROM1 (prominin 1)
- PTK2B (protein tyrosine kinase 2 beta)
- PUDP (pseudouridine 5'-phosphatase)
- RAB11B (RAB11B, member RAS oncogene family)
- RAP1GAP (RAP1 GTPase activating protein)
- REX1BD (required for excision 1-B domain containing)
- RFX1 (regulatory factor X1)
- RPA2 (replication protein A2)
- SNCA (synuclein alpha)
- SYK (spleen associated tyrosine kinase)
- TAF4 (TATA-box binding protein associated factor 4)
- TBXA2R (thromboxane A2 receptor)
- TGFB2 (transforming growth factor beta 2)
- TMEM156 (transmembrane protein 156)
- TNFAIP8 (TNF alpha induced protein 8)
- TRAPPC3 (trafficking protein particle complex subunit 3)
- UBE2C (ubiquitin conjugating enzyme E2 C)
- VAV3 (vav guanine nucleotide exchange factor 3)
- ZNF512B (zinc finger protein 512B)
- ZWILCH (zwilch kinetochore protein)
- ZWINT (ZW10 interacting kinetochore protein)

Down-regulated or lower (61):
CCDC33, CCKBR, DCAF6, PDE4DIP, COPB2, CCDC40, GALNT10, PLCB3, CARD10, LPGAT1, CELA2B, APRT, VIPAS39, DDX3X, NGRN, HSPA13, CHN2, GABRR2, LYRM1, ADGRB1, ITGA5, SNTB2, AMACR, BAHD1, EGFR,
SPAG7, ERLIN2, B4GALT1, DYRK1A, KCNK7, NPRL2, ARL2BP, CRYZL1, CD80, CAPNS1, HTR3A, CYP2A7P1, ETHE1, HNRNPH2, HPCAL4, BHLHE40, KPNA6, RECK, MAPKAPK2, OXCT1, DCLK2, DEK, PELO, SNHG20, ANAPC5,
NUS1P3, MAP3K12, LINC01565, HOMER2, DNAH6, PLA2G15, NNT, BNIP3L, BMP8B, FOXG1, CPNE6

Set: CPC006 PC3 6H-imd 0354-10.0
